Organism: Mus musculus (genes given as human orthologs)
Source: ChEA3 benchmark signatures
Content: genes that go up after a single transcription factor is knocked out, knocked down or overexpressed (GEO study)

Genes (230):
ABCC1, ABRACL, ACTA1, ACTA2, ACTB, ACTG1, ACTN1, ACTN4, ADAM9, AEBP1, AHCYL1, AKAP12, ANLN, ANP32B, ANXA2, ANXA5, ARPC2, ARPC5, ASNS, BASP1, BIRC5, C1QBP, CALD1, CALR, CALU,
CCL5, CCL8, CCND2, CCT5, CCT6A, CCT7, CD44, CDK1, CH25H, CKAP4, CKS2, CLIC1, CLPTM1L, CNN1, CNN2, CNN3, COL1A1, COL1A2, COL3A1, COL4A1, COL5A1, COL5A2, COL6A3, COPA, CRLF1,
CSF1, CTSH, DCN, DEK, DSTN, DYNLL1, EEF1G, EFEMP2, EIF2S2, EIF3F, EIF4A2, EIF5, ENO1, ERRFI1, ESD, EXT1, FAM162A, FBLN2, FBN1, FKBP10, FKBP1A, FLNA, FLNB, FSTL1, FXYD5,
GADD45G, GAPDH, GARS1, GOLGA7, GOLIM4, GREM2, H2AZ1, HAS2, HMGB1, HSP90AA1, HSP90AB1, HSP90B1, HSPB1, IFIT1, IFITM3, IL33R, IL6, IMPDH2, INHBA, KDELR3, KPNA2, LAPTM4A, LGALS1, LOXL1, LOXL2,
LOXL3, MANF, METRNL, MFAP5, MIF, MMP14, MMP2, MMP3, MORF4L2, MSN, MT2A, MTPN, MYADM, MYH9, MYL9, NAP1L1, NARS1, NIBAN2, NME2, NOP56, NPM1, NR4A1, OAT, OLFML3, OSTC,
P4HA2, P4HB, PALLD, PALM2AKAP2, PCNA, PCOLCE, PDIA3, PDPN, PFN1, PGAM1, PGK1, PHLDA1, PIGQ, PKD2, PKM, PLA1A, PLAC8, PLAT, PLPP3, PPIA, PPIB, PRG4, PTGES3, PTGS2, PTMA,
PTX3, RAN, RANBP1, RARRES2, RBBP7, RBM3, RCN1, RNASE4, RNF149, RPL10, RPL26, RPL28, RPL3, RPL34, RPL35, RPL38, RPL4, RPL7A, RPL8, RPLP0, RPLP1, RPN1, RPS17, RPS2, RPS26,
RPS3, RPS5, RPS8, RPSA, RRBP1, RRM2, RSU1, S100A6, SAA3P, SDC1, SEC13, SEPTIN7, SERPINB2, SERPINE1, SERPINH1, SFR1, SH3BGRL3, SLBP, SLC2A1, SLC39A6, SNX3, SPARC, SPP1, SRM, SSR3,
SUMO2, TAGLN2, TCEAL8, TCP1, TFDP1, TFPI2, THBD, THBS2, THY1, TIMP1, TM4SF1, TMEM45A, TMSB4X, TNC, TPM1, TPM2, TPM4, TPT1, TSPAN4, TUBA1B, TUBB6, UBA52, UBE2C, UGDH, VCAN,
VIM, WNK1, YBX1, YBX3, YWHAH

Experiment: PRDM16 DEPLETION MOUSE GSE35011 CREEDSID GENE 487 UP
